Set: CPC014 HA1E 6H-ct-incb-10.0
Species: Homo sapiens
Database: Enrichr library LINCS L1000 Chem Pert
Set type: genes differentially expressed after treatment with a drug or compound
Resource: https://clue.io/

Up-regulated or higher (37):
AFF1, ANKRD10, ANO1, ANO2, APOOL, ATP6V0A1, CALCA, CDC42, CLPX, CSNK2A1, DGAT1, ECD, EVL, FHL2, GLUL, GNA15, HGD, HUNK, IGHM, ITCH, KARS1, KAT6A, KLHL26, LSM14A, MAB21L1,
MPZL1, NPC1, PGRMC1, POU3F2, PRDM5, SEC61A2, SNTB2, TLCD3A, TRAPPC11, TRPM3, VAPB, ZNF492

Down-regulated or lower (46):
B3GALT4, PSMD9, ISL1, BRD4, ADCY2, AXIN1, TSKU, DSN1, CDK10, CHD7, AMZ2, ARFIP2, ALDH9A1, HADHB, CLEC1B, AKAP13, AOX1, NRAS, ALMS1, ALDOA, CAPN1, UFM1, BEND5, SMNDC1, KRT12,
ADAM17, CREB3L1, ATP6V0E1, ATG9A, GRM1, ALDH3B1, EPHB1, GALE, REX1BD, ATP6V1D, HHLA1, H2BC8, ARL3, DLK2, CLUL1, ASIC2, SKIC2, INF2, TRAM2, KRT13, GATA3
